DDIAS
Homo sapiens, CM4AI KOLF21J CRISPRi Gene Perturbation Atlas, Harmonizome

Up-regulated genes (237):
SPATA21, LRRC38, P2RY13, TUBGCP3, MUC5B, CD300LG, PMP2, QARS1, RFPL2, CSPG5, WNT16, PTK6, HAS1, PFN4, KCNH1, CIMIP6, CHP2, VWA5B2, CD79A, CCDC38, UNC5D, ARHGAP22, ZNF547, C5AR2, IL23A,
DNAJB13, MOS, EFCAB8, RPL37A, TMEM237, RBBP9, EMILIN1, CDKN2A, TRPV6, EOLA1, GARIN4, MZB1, CRB3, SH3PXD2A, LY96, ANKRD26, FAM86B2, SLC60A2, CRYBA1, FAM240C, RHCE, PRKAG3, FER1L6, LDB3, TRMT61A,
PTH, TRAF6, BRINP3, ARFIP2, PCDHGB3, P2RX1, ROMO1, APOA1, SYNGR4, LYPD6B, TBPL2, NOB1, ANXA5, PADI4, GABRR1, MST1, AP5S1, ZNF451, ACAD11, LRRC36, SLC25A41, NPNT, CYP8B1, IZUMO1, SELPLG,
ARHGAP20, RTN4RL2, UBXN10, C9orf57, PAX3, GH2, SOX13, GSTA2, CD320, BMP3, H4C15, CCNE2, RIN1, AZGP1, MEF2D, AGMAT, SPMIP10, SCX, CYP2F1, MAL, SLC35G1, CAPS, BHLHE40, CCDC179, CIMAP1B,
PATE4, POLRMT, PVRIG, C2CD4B, ITGBL1, SLC6A17, GHRHR, MAEL, CCDC27, PFKL, DERA, FXYD3, ENTHD1, KLHDC8A, DNAJC14, BARHL2, SPATA33, EBF3, ANGPTL6, PRG4, GPAT2, GTPBP4, CYSRT1, LRRIQ3, PPIC,
PDCD1, TMPRSS11A, PROB1, SERPINB8, SLC1A2, RRBP1, KCNT1, HLX, CLEC2L, ZFP92, SLC6A4, HBA2, RRAD, AKR1D1, OR5V1, LAIR1, CYP2C19, EIF2S2, SLC5A9, GOLGA8T, ADAM20, CPB2, C3orf62, GIPC3, NUDT18,
OTOF, MMP3, CIMAP2, POTEJ, SLITRK6, DNAJB6, C12orf71, PLEKHH2, ITIH4, C12orf42, SP100, NDUFC1, MYOM1, PKHD1L1, SPACDR, CCR3, ENOX2, CPLANE1, MAJIN, CCDC194, BGN, FOXA2, PYCARD, BSX, GDF9,
RPS11, SLC9C2, NCOA1, CISH, YIPF7, ALLC, ACSL5, ATP6V1F, USH1G, KNG1, ICAM2, TRIM77, PCARE, CDKL1, LPCAT3, IGF2, OR10A4, C1orf52, GJA5, KY, IRX4, LCOR, KCNJ1, MAP2K7, FKBP10,
CD68, KLRF1, FHIP1B, RPL22, TRMT6, C9orf43, BCO1, WAS, ATP8A1, EEF1G, SPACA3, FCMR, NAPA, KLK3, KLKB1, RPL36A, PRODH2, IRAG2, FMR1NB, FGL2, ZBED5, TMEM150A, H2AC25, TEX11, FATE1,
FIBIN, KRT80, OPN1SW, SLC18A1, UPK3B, DNAH8, SYNE3, ANKRD53, GNLY, RNF183, GJA4, NEU4
